# Vinblastine (sulfate)_A-427

Organism: Homo sapiens
Source: Harmonizome dataset Tahoe Therapeutics Tahoe 100M Perturbation Atlas
Set type: drug perturbation
Association: gene-drug perturbation associations by differential expression of gene following drug perturbation
Measurement: gene expression by RNA-seq

Vinblastine (sulfate) perturbation in A-427 cell line (Tahoe Therapeutics)

Increased expression (100):
SMC4, PCBP2, PABPC1, HSP90B1, ERBB4, TMEM41B, ZNF292, CNRIP1, SMCHD1, CRIM1, VMP1, NEBL, CELF2, TEAD1, ZSWIM6, GAPDH, RERE, PCM1, TOP2A, YAP1, XPO1, CCNL1, NLGN1, NUCKS1, MED13L,
AKAP9, RBM25, KTN1, RRM2, SYNE2, CHD1, LUC7L3, SEPTIN7, NEK7, SLC2A3, NIPBL, CCDC88A, EDN1, BIRC6, TRA2B, WWOX, SEC31A, FXR1, ZNF638, SREK1, TBC1D5, PPP1R12A, TENM3, NKTR, ANKRD28,
FBXO11, EPHA6, EDARADD, CRISPLD1, ECT2, KHDRBS1, ATAD2, OSBPL8, TBK1, TPR, CPOX, RAPGEF6, TJP1, EXOC6B, MDM2, RSF1, POLR2A, CIP2A, KMT2E, LRP6, DHX36, ATRX, RAD51B, CENPF, ADGRG6,
PRRC2C, SCD, MAP3K14, PDE4D, ARL15, HSPA9, PEG10, ZBTB20, NF1, MIS18BP1, SRSF11, TFG, TPI1, HSP90AA1, PTMA, EGLN1, PRKCI, SRRM1, RBM39, FAM13B, SETD5, USP34, TNPO1, SMC3, TTC3

Decreased expression (100):
- TMSB10 (thymosin beta 10)
- SEMA3A (semaphorin 3A)
- SERPINB2 (serpin family B member 2)
- VIM (vimentin)
- YBX3 (Y-box binding protein 3)
- AREG (amphiregulin)
- AKAP12 (A-kinase anchoring protein 12)
- TFPI (tissue factor pathway inhibitor)
- HMGA2 (high mobility group AT-hook 2)
- MMP12 (matrix metallopeptidase 12)
- UAP1 (UDP-N-acetylglucosamine pyrophosphorylase 1)
- TM4SF1 (transmembrane 4 L six family member 1)
- ANXA1 (annexin A1)
- PRDX1 (peroxiredoxin 1)
- RPL23 (ribosomal protein L23)
- BCHE (butyrylcholinesterase)
- TXNRD1 (thioredoxin reductase 1)
- RASAL2 (RAS protein activator like 2)
- ALDH1A1 (aldehyde dehydrogenase 1 family member A1)
- EHBP1 (EH domain binding protein 1)
- RPL26 (ribosomal protein L26)
- HSPA8 (heat shock protein family A (Hsp70) member 8)
- DDX5 (DEAD-box helicase 5)
- AHNAK (AHNAK nucleoprotein)
- PITPNC1 (phosphatidylinositol transfer protein cytoplasmic 1)
- EZR (ezrin)
- HSP90AB1 (heat shock protein 90 alpha family class B member 1)
- SLC38A2 (solute carrier family 38 member 2)
- RPS12 (ribosomal protein S12)
- ACTG1 (actin gamma 1)
- EEF1A1 (eukaryotic translation elongation factor 1 alpha 1)
- LRRTM4 (leucine rich repeat transmembrane neuronal 4)
- CLDN1 (claudin 1)
- RPL35A (ribosomal protein L35a)
- FTL (ferritin light chain)
- CALD1 (caldesmon 1)
- ITGBL1 (integrin subunit beta like 1)
- PSMD2 (proteasome 26S subunit ubiquitin receptor, non-ATPase 2)
- MACF1 (microtubule actin crosslinking factor 1)
- GJA1 (gap junction protein alpha 1)
- S100A6 (S100 calcium binding protein A6)
- RTN4 (reticulon 4)
- EGFR (epidermal growth factor receptor)
- RPL12 (ribosomal protein L12)
- ZNF804A (zinc finger protein 804A)
- BIRC3 (baculoviral IAP repeat containing 3)
- RPS6 (ribosomal protein S6)
- SRGAP1 (SLIT-ROBO Rho GTPase activating protein 1)
- RPS3 (ribosomal protein S3)
- ASPH (aspartate beta-hydroxylase)
- CUBN (cubilin)
- SEMA3C (semaphorin 3C)
- S100A11 (S100 calcium binding protein A11)
- HSPD1 (heat shock protein family D (Hsp60) member 1)
- CAMK2D (calcium/calmodulin dependent protein kinase II delta)
- PARD6B (par-6 family cell polarity regulator beta)
- TUBB (tubulin beta class I)
- RPL3 (ribosomal protein L3)
- LMO7 (LIM domain 7)
- RPS27A (ribosomal protein S27a)
- INTS6 (integrator complex subunit 6)
- TUBA1B (tubulin alpha 1b)
- MYL6 (myosin light chain 6)
- MAP1B (microtubule associated protein 1B)
- HSPA5 (heat shock protein family A (Hsp70) member 5)
- CCT5 (chaperonin containing TCP1 subunit 5)
- KLF6 (KLF transcription factor 6)
- GNB1 (G protein subunit beta 1)
- CMSS1 (cms1 ribosomal small subunit homolog)
- RPS8 (ribosomal protein S8)
- FKBP4 (FKBP prolyl isomerase 4)
- L3MBTL4 (L3MBTL histone methyl-lysine binding protein 4)
- RPL34 (ribosomal protein L34)
- RPS17 (ribosomal protein S17)
- SLCO1B3 (solute carrier organic anion transporter family member 1B3)
- NABP1 (nucleic acid binding protein 1)
- DST (dystonin)
- USP53 (ubiquitin specific peptidase 53)
- CCL20 (C-C motif chemokine ligand 20)
- HSPH1 (heat shock protein family H (Hsp110) member 1)
- MAP1LC3B (microtubule associated protein 1 light chain 3 beta)
- DIP2B (DIP2 acetate--CoA ligase B (putative))
- ITGB1 (integrin subunit beta 1)
- RPLP0 (ribosomal protein lateral stalk subunit P0)
- RPL4 (ribosomal protein L4)
- CUX1 (cut like homeobox 1)
- CDV3 (CDV3 homolog)
- STIP1 (stress induced phosphoprotein 1)
- MYPN (myopalladin)
- RPS14 (ribosomal protein S14)
- RAB10 (RAB10, member RAS oncogene family)
- NHSL1 (NHS like 1)
- RPS24 (ribosomal protein S24)
- THSD4 (thrombospondin type 1 domain containing 4)
- EPHA5 (EPH receptor A5)
- RPS2 (ribosomal protein S2)
- EIF4A1 (eukaryotic translation initiation factor 4A1)
- IFIH1 (interferon induced with helicase C domain 1)
- SLC39A11 (solute carrier family 39 member 11)
- RPL19 (ribosomal protein L19)
